CPC004 HT29 6H-BRD-K87343924 (wortmannin)-10.0
Homo sapiens, Enrichr library LINCS L1000 Chem Pert

Set type: genes differentially expressed after treatment with a drug or compound
Resource: https://clue.io/

Up-regulated or higher (33):
ABHD2, ACO2, ACTB, ADAM11, ANKRD12, ARG2, ASF1B, BIRC2, BNC2, CALCRL, CAPN1, CAPN10, CAPN9, CASKIN2, CASP10, CCNA2, CD81, CEP97, CHKB, DHRS2, EBP, EP300, GNAI2, GPER1, GTF2H3,
KIAA0753, MRPL12, NTRK2, NUCB2, RAP1GAP, SPAG7, SUGCT, VAV3

Down-regulated or lower (43):
- ABHD2 (abhydrolase domain containing 2, acylglycerol lipase)
- ACKR4 (atypical chemokine receptor 4)
- AIP (AHR interacting HSP90 co-chaperone)
- AURKA (aurora kinase A)
- BAHCC1 (BAH domain and coiled-coil containing 1)
- CDK10 (cyclin dependent kinase 10)
- COBLL1 (cordon-bleu WH2 repeat protein like 1)
- CTTN (cortactin)
- DPP6 (dipeptidyl peptidase like 6)
- ECEL1 (endothelin converting enzyme like 1)
- EED (embryonic ectoderm development)
- FAM149B1 (family with sequence similarity 149 member B1)
- FRS3 (fibroblast growth factor receptor substrate 3)
- GABRQ (gamma-aminobutyric acid type A receptor subunit theta)
- GDI2 (GDP dissociation inhibitor 2)
- GRIA3 (glutamate ionotropic receptor AMPA type subunit 3)
- HS3ST1 (heparan sulfate-glucosamine 3-sulfotransferase 1)
- HUNK (hormonally up-regulated Neu-associated kinase)
- IL16 (interleukin 16)
- IMPG1 (interphotoreceptor matrix proteoglycan 1)
- INO80B (INO80 complex subunit B)
- ITGA2B (integrin subunit alpha 2b)
- JMJD7 (jumonji domain containing 7)
- KNL1 (kinetochore scaffold 1)
- KRT31 (keratin 31)
- LGR4 (leucine rich repeat containing G protein-coupled receptor 4)
- LPGAT1 (lysophosphatidylglycerol acyltransferase 1)
- MRPL15 (mitochondrial ribosomal protein L15)
- NOS2 (nitric oxide synthase 2)
- NPEPL1 (aminopeptidase like 1)
- PARM1 (prostate androgen-regulated mucin-like protein 1)
- PIP4K2A (phosphatidylinositol-5-phosphate 4-kinase type 2 alpha)
- PRPF18 (pre-mRNA processing factor 18)
- PTPN21 (protein tyrosine phosphatase non-receptor type 21)
- REEP4 (receptor accessory protein 4)
- RGS10 (regulator of G protein signaling 10)
- RPA1 (replication protein A1)
- SH3BP5 (SH3 domain binding protein 5)
- TIMM9 (translocase of inner mitochondrial membrane 9)
- TNIP1 (TNFAIP3 interacting protein 1)
- TRMT13 (tRNA methyltransferase 13)
- WNT7A (Wnt family member 7A)
- WSB2 (WD repeat and SOCS box containing 2)
